Set: RND3
Organism: Homo sapiens
Source: Harmonizome dataset CM4AI KOLF21J CRISPRi Gene Perturbation Atlas
Set type: gene perturbation
Association: gene-gene perturbation associations by differential expression of gene A following perturbation of gene B
Measurement: gene expression by RNA-seq
Rho family GTPase 3. This gene encodes a protein which is a member of the small GTPase protein superfamily. The encoded protein binds only GTP but has no GTPase activity, and appears to act as a negative regulator of cytoskeletal organization leading to loss of adhesion. Multiple alternatively spliced variants, encoding the same protein, have been identified. [provided by RefSeq, Dec 2011] (NCBI Entrez Gene Database, 390)

Increased expression (263):
SLC35D3, SPINK6, CYP2E1, PPARGC1A, TRIM15, CD160, GFRA3, ZNF467, SOX18, LMO1, HBA1, PAX6, LYVE1, IGFL3, IZUMO3, TMEM229B, OR2A1, ZNF98, PLVAP, SRL, XPNPEP2, COL20A1, CFAP74, NAB2, SCG2,
SIGLECL1, CTRL, C6orf58, CD300A, PTGER2, KCNIP3, DLX4, F2, PRSS36, MAGED4, NUDT18, SHE, ADAT3, MYO16, GALR2, OR4D9, CA9, LOC107986837, TLX2, GPR21, MYCT1, TGFB3, CA6, TRIM74, SLC9C2,
RFPL3, GCKR, THRSP, TRPV6, CA7, ACY3, PRB4, FAM237A, H3-5, ERVW-1, TMOD4, ARX, BGN, MCHR1, GPR33, PNLIPRP1, KRT80, CEACAM8, SMLR1, SLC2A5, ALPG, TTLL13, REELD1, NHERF4, H4C14,
TEX13C, DIPK1C, RNF227, MINAR2, DNAAF8, CCN6, PLAAT4, SMIM40, ASDURF, TRIM31, DOK7, C1QTNF8, CHTOP, HSPB6, HBQ1, IL5, FCER2, LIX1, GOLGA6L4, AXDND1, CCR6, CHRD, LTBP2, KCNT1, CCDC121,
GCSAM, ABO, ARL14EPL, CSAG1, NDP, TUBA4B, HAL, VCX3A, C6, CCR8, CDK5R2, PIWIL1, WDR38, NGFR, BPIFB1, GOLGA6B, F2RL2, MAB21L2, CYS1, EMP1, TTC9B, TEKT5, SLC22A24, PATE4, C8orf89,
KAZALD1, KLF4, FAM163A, DES, GP1BB, TFAP2A, ARHGAP20, MR1, RGS13, EXTL1, CLDN34, KLHL1, GLOD5, SCML4, KLK11, COL6A5, TTC16, LY6G6D, RASA4, KLHDC1, ADCY4, OTP, DKK1, SYT5, ZNF835,
GOLGA8K, OR52N2, GSDMA, TRIM7, CDH22, DND1, C20orf144, KLK4, KLK3, EPHA10, PRR35, ABCB1, AGAP2, DLX3, TMEM31, CTSO, OR5B2, ITGAX, COL11A2, RTP1, MIXL1, FRMPD2, ACKR1, SYTL5, HIC1,
CARD6, NR4A3, POU3F3, TMEM132C, RTN4RL1, DDX4, PXT1, SLC51B, CD8A, PRAP1, CCDC87, POU5F2, RHOJ, NR2F2, SPATA32, PATE2, RBP4, ZMYND10, CACNG3, LPA, ALLC, POPDC2, OR4M2, TCF21, CYP4B1,
ITIH4, CSF3R, CHRNA10, GMPPA, PYGM, COMMD3, LOC124902694, SOX10, TRIP10, CYREN, PDE4A, PARVG, TOMM6, OPRL1, EMILIN1, DUSP6, RNF38, SRR, RBM44, DNAJC13, CHST11, DHPS, SHQ1, LIMS1, ZNF514,
PAM16, SPINK5, ALDH1L2, JUND, BCL2L1, OPTC, BACH1, PCLO, GNAI3, SLC17A7, INPP5A, TIGD3, MGA, FHIP2A, PKHD1, ZNF141, RFLNB, BAG6, FSIP1, KNSTRN, C3orf52, KMT2A, SLC2A1, OR3A2, MTUS2,
ABCC5, FAM47E, ADAM22, MAPRE3, HSP90AB1, PRKAR1A, SYNPR, MRPS35, PTCD2, TBX19, CEP162, OPCML, MLLT1

Decreased expression (112):
HMX2, SLC52A1, FAM167B, TTLL9, RAI2, CYP2A13, CX3CL1, NPIPB15, MILR1, GNG8, ZNF473, MYBPC1, CCL2, RNASE1, CHL1, RAPSN, CA4, ALDH1A1, CKM, TM4SF19, UBE2QL1, BHLHE41, DEFB131B, RPS8, CEP170B,
ZNF837, GARIN1B, CASQ1, ZNF688, SEMA3G, ZCCHC18, CHST2, FBXL22, MSR1, VSTM1, SPDYE17, NEK9, PLEKHA4, ZHX1, AGPAT1, CLPSL2, GPX7, ZNF714, PIAS2, SGK1, EHHADH, SPG21, CD44, PCDHA9, HDAC10,
TRAF2, TTL, XYLT1, PLCXD2, ELOC, TMED7, DDX39B, SGSM2, MREG, MRPL41, XPO6, FANCC, NDST3, EVI5L, PDCL, FZD4, CCT6A, ZNF827, GTF3C5, P2RY11, RSPH14, TNNC1, MICAL2, HPCA, FXYD1,
NXNL2, BLOC1S5, EHBP1L1, APOO, SCN4B, RND3, CROCC, TMEM219, VPS18, CCDC167, NETO1, ANKRD39, MEN1, CRIM1, KDM3B, GPATCH2, GABARAPL2, BASP1, LAP3, KCNJ3, MMP2, GRIA4, CCDC138, EFNB3, ZNF416,
PSMB8, TERT, ZCCHC9, CRNKL1, ISOC2, FREM2, SRCIN1, KIF26B, CCDC25, SMAD1, KIAA1586, DAPK1
